# AB-64-ZX70_10uM

Organism: Homo sapiens
Source: Harmonizome dataset NIBR DRUG-seq U2OS MoA Box Gene Expression Profiles
Set type: drug perturbation
Association: gene-drug perturbation associations by differential expression of gene following drug perturbation
Measurement: gene expression by RNA-seq

Dose=10uM, Quinacrine, Secretory Phospholipase A2 (sPLA2) Inhibitors;Cytokine Production Inhibitors;NF-kappaB (NFKB) Activation Inhibitors;TP53 Expression Enhancers targeting PLA2G2A, PRNP, TP53, PLA2G2D (Novartis, 237)

Increased expression (1079):
PCNX4, GDF15, TMSB10, CYP4F3, IER3, CTSB, CD63, RNASE7, HLA-B, CEBPB, PCID2, SPHK1, CDPF1, DNAH3, PPP1R15A, TNFRSF10D, UBL5, TMA7, RPL3L, MAP2K3, PHLDA2, FRG2, YBX3, CYP4F2, MAP1LC3B,
FTH1, EPHA2, ATG12, ATP6V0B, C1S, MYCT1, CD59, LCE1B, AADAC, ZNHIT1, MYL12A, DDIT3, CD9, CCN2, ARL14, TNFRSF10B, CDK2AP2, MLEC, TMEM158, TMBIM6, OCIAD2, ATP5IF1, B2M, C1QL2, SH2D4B,
STX3, IRF2BP2, SQSTM1, POMP, SLC20A1, HLA-C, LGALS7B, EREG, RAB5IF, AUP1, DISP3, TARDBP, COX6A1, MAFF, CRTAC1, CDO1, EGR4, FOSL1, CD44, DDX5, SOD2, ANXA5, GLRX, GMNN, GALR2,
UBALD2, SEC61G, RPS24, APLP2, NDRG1, ATP6V1E1, BEX4, AREG, HLA-A, GABARAPL2, BEST4, ATP6V1D, SESN2, COX6C, CITED2, DCDC2C, TIMM8B, PIM3, ETV7, RPS21, RAB7A, FBXO32, ATP5F1E, HLA-E, TM4SF1,
IFI30, TSGA10, LSR, RESF1, ATP6V1G1, ADAMTS17, PCMT1, HSPA5, RAD51C, SPRY2, EIF1, MPLKIP, FRMD6, PLK3, MIMS1, TIMP2, PTGS2, BTG1, PLAUR, DUSP7, ZFR2, AEN, DLL4, DDOST, HBA2,
AVPI1, GPR87, RPL36AL, DERL1, PEA15, IER5, TINAGL1, EMC3, ZFP36L1, MAP1LC3B2, TSC22D1, UPP1, NDUFA6, TNFSF9, LMAN2, DUSP5, SNAPC1, CHMP1B, LCE1C, BEX2, PLXNA2, SLC16A10, BCL2L1, SELENOK, SELENOS,
SPCS3, SERF2, MRPS6, CDK2AP1, ADORA2B, GJB3, ATF3, ETV4, IER2, GADD45A, UQCR10, PCLO, RPL23A, HMOX1, EIF2B2, FRG2C, RPS20, RSL24D1, SUPT4H1, CHKA, MCL1, MCFD2, TMEM45A, ZMAT3, TNFSF15,
HBA1, LYPLA2, SLC25A5, WDR45, RBPJ, MAD2L1BP, SLIRP, ASB1, OLA1, SERPINE2, SUB1, CHCHD7, CSRNP1, CERS6, ABL2, RPL26, NR4A1, ZNF669, ARF4, HHATL, ARPC2, ISCU, FURIN, SCG5, RNASEK,
PGF, TAF13, TRIML2, SLC6A8, IGF2R, NEDD4L, CCDC50, TUSC2, ZNF280A, FOS, ANTXR2, C6orf58, CHIC2, CRYM, KATNBL1, CLEC1B, ATP6V0E1, PI4K2A, VGF, CYLD, BFAR, GULP1, PMAIP1, DUSP2, ANKRD10,
ARHGAP25, ZNF622, TMEM208, MSX1, SERINC3, LPXN, FST, ERO1B, DBI, DRD2, SNRPB2, ARHGEF18, WASF2, AGO2, ZNF114, KHDRBS3, TLR4, MRPS35, INAFM2, FKBP1A, ITM2C, MAF, ATP1B2, FRG2B, GRN,
UQCRQ, MRPL21, EN2, LRATD1, DPM1, LEPROTL1, KITLG, IL24, SALL3, EBNA1BP2, SYNJ2, KTI12, PRAG1, TMED10, ING1, MT3, SOD1, C12orf75, S100A6, DAZAP2, TMEM59, VWC2, LAMB3, SF3B6, ATP1A4,
RND3, ARC, PCDH7, ID4, IL6, CPEB4, S100A13, LRATD2, ATP6V0C, SLC30A1, NCBP2AS2, BBC3, PTTG1IP, NELL1, MDGA1, RASGRF1, SARAF, MSRA, RPS29, INPP1, EGR1, PLEKHB2, SLC38A1, MIMS2, LETM2,
CAMK2N1, GCNA, UQCRFS1, GNS, ITM2B, RGL2, ERICH1, PPP2CB, MAFK, FBXO33, DCBLD2, SLC12A4, FAM8A1, KDM7A, RNF181, EEF1AKMT4, PSMD2, PURB, SAV1, LSM3, SNAI2, EMC7, DSEL, DPYSL4, KLF6,
IL1RAPL1, SH2D5, BBS9, DNAJB11, FOSB, EHD1, EEF1B2, PSMB4, HPCAL1, ALCAM, ADM, PCNP, CSF1, INPP5D, AP3S1, UROD, FZD8, PPIF, YRDC, GPR137B, MIPEP, NSUN6, NQO1, DR1, G0S2,
COPS8, TTC9B, CRABP2, ADRB2, CHST8, ATP5PF, MRPL32, ATF4, TAF10, GLS2, SPANXB1, EGFL7, HMGXB3, FAU, FOXO1, DHRS3, SOX9, AP1S2, MGAT4C, EPAS1, FGF13, PPIB, MRPS15, GSTP1, OTUD5,
TSLIG2, SERINC1, NPC2, MYL12B, AKAP12, UNC5D, FLNC, STK17A, COX6B1, TNFAIP3, NUDT4, NR4A2, VTI1B, ARL8B, PCDH8, NOL7, HSPB8, SNRNP27, MDM2, PPP3CA, GABARAPL1, RPS2, SLC39A9, TIMM9, CCZ1B,
UTP25, EIF4EBP2, CAMTA1, MUC12, RPN2, RASD1, ACAA1, CD46, KCTD5, BAMBI, RPS27L, ACTA2, ARPC5L, GTF2A2, GPANK1, NID1, RRM2B, TNFRSF12A, TAGLN3, BLOC1S3, SLC25A4, UBE2E1, OCIAD1, PXDC1, OSTC,
CA2, YKT6, TRUB2, PPP1R3F, RNASET2, BMP2K, MYC, MOSMO, SYS1, CHRNA9, YTHDF1, TPBG, ITGA2, SSR3, PARD6B, SH2B3, CCN3, MRPL51, SFT2D1, PINK1, PDIA6, SPANXA1, GADD45B, PHLDA1, HERPUD1,
RPA3, COPS9, SOWAHC, SBF2, RBM19, BMP2, POLR3E, SETX, KLF5, ANTXR1, EGFR, CTSA, RTN4, CSNK2B, VIM, PPY, NMRK1, SLC43A3, FGFR1, CGRRF1, CNST, OGFRL1, GNAS, PANX1, CREBRF,
DDB2, PAQR3, POLR2A, KLF10, PGRMC1, ERRFI1, RBM22, SDCBP, LIF, NME2, ATP6AP2, CRISPLD2, POLR2H, SPRED2, DNAJB6, PSMB7, RHNO1, ERCC1, BCAP31, ARL5B, CTSV, LSM1, BACE1, GTF2B, PRKCA,
PLEKHA3, NCOA1, UBE2V1, NDUFC1, TMEM33, MYDGF, GPN1, ERP29, SRSF8, FLNA, PITRM1, TOR1B, TMED2, SLC30A3, NAA50, NINJ2, RNF114, CHST12, POLR2K, SAP18, AQP3, RPF1, KLHL21, ADAMTS6, FAM234A,
YPEL3, SGK1, PRDX5, XAGE1A, HSPA2, PIGW, BTG3, C8orf33, HSPA14, RNF4, MGLL, MANF, SYF2, DCAF7, FAM32A, DGKH, HCFC2, SAMD4B, TESK1, GSTO1, KCNMB4, PIP5K1A, CORO2B, ST3GAL1, ATP6V1H,
RBM24, ZFP36, PTPN1, MRPS33, ACSBG1, RPLP2, SHLD3, ANKRD11, TMOD1, HNRNPF, DNAJB9, ULBP2, CKS2, EIF5A2, SEC14L5, RNF10, ABCA13, HACD1, MPC1, TM2D1, ACTN1, FTL, CD55, MICA, KPNA1,
RBM38, RGS4, KCNF1, TMCO1, ASAP1, SLC6A3, TRIB1, RPS27A, GHITM, HYPK, ZNF703, LITAF, MAEA, ITPRIP, IKBIP, ZFP69, FKBP1C, THAP10, PTRH2, FAM3C, CNTF, VPS41, TRABD2A, SYNE1, SCN3B,
CHGA, USP11, UBE2N, PNRC1, PPP1R1C, C11orf96, EMC6, NSD3, TMEM126B, RBM15, CTNNAL1, DERPC, GPX3, EMC4, PLIN2, HECA, VWF, ACTN2, FRAT2, VMA12, SNRPE, PEBP1, CRIPT, HDAC9, REEP5,
BLOC1S4, MRPS30, CGGBP1, DGKD, REPS2, B3GALT6, RAB1A, RNF145, KDSR, TMED7, KIAA1191, PTP4A2, NSA2, COX17, CHMP5, NGFR, HIRA, CEBPD, NDUFB1, TSPAN13, DCPH1, MMP9, TIPARP, PYURF, DUSP11,
VSTM1, ATP1B3, ASB7, FBXO22, CRK, CCL20, DYRK3, GRHL3, UFM1, PRXL2C, AK6, PHACTR2, VEGFC, ZFP36L2, CPEB2, TGFBR2, SLIT2, BOC, VASP, RBX1, RNF167, C14orf119, HLA-F, UST, FXYD2,
UTP23, BTBD10, PMP22, TM7SF3, CRELD2, MTG2, MYO19, RPL38, HHAT, CMTM6, LURAP1L, GCH1, PLEKHM1, CDV3, TMEM243, APPBP2, SLFN12, SLC35F5, BLCAP, TIMM17A, STX16, ZNF550, ACY3, TAFA5, KDM5C,
OSBPL8, EDN1, TLE3, LOC102724023, SPNS1, IGF1R, EIF5, FOXK1, MROH8, AEBP2, WBP11, TDRP, NDUFS6, TP53RK, STAU1, BLOC1S2, TOR1A, DEDD2, ZCCHC14, CALN1, NDUFAB1, VGLL3, NAB1, CD274, PSEN1,
GASK1B, TBX3, DPH3, MSX2, ADO, NCK2, MTRF1L, EEF1E1, KIF3B, TENT5A, PEG10, MAPK6, NOCT, ACO2, HSBP1, TAF2, DPH2, LRRC59, TMEM127, ZNF655, MIDN, ZNF81, ESM1, IRGM, MTPN,
RGS16, ATP5PD, DNAJC10, DERL2, PARD6G, EIF2AK3, ZNF420, BRD1, TUSC3, BZW1, VAT1L, CSRP2, UQCRB, PLCL2, SPATS2L, HHIP, LCE1E, COL17A1, SLC39A8, TMEM11, KLK6, VPS37A, FUCA1, SGSH, EIF4A1,
DGKI, GLRX5, LGALS3, YIPF5, CDYL2, RNMT, TPT1, ZNF440, DMBT1, MED31, SHOC2, SMURF1, UTP3, CACNA2D1, GET3, TM9SF4, SERP1, HDIP1, COL27A1, CDIPT, LRRC8A, RDH10, HSCB, CRIM1, NEMP1,
TBC1D20, USP36, GGPS1, IL7R, KCNQ3, GNG12, PPP1R12B, PLIN5, WDR6, PFKFB4, PPP1R14C, ACBD3, DKK3, TUBB6, HMGA1, DOK5, ESYT2, ETF1, WIPI2, SMOX, CAB39, ADIPOR1, UCHL3, ATG3, CCND1,
YY1, SP140, CD163L1, UBE2F, VASN, CACUL1, SLC16A3, RCN1, FASN, SLC25A44, ABHD2, NIFK, WTAP, SPPL3, HIGD1A, COX5A, CALHM4, IFNGR2, SLU7, MTX2, FOXC1, EDA2R, OVCA2, NGDN, FLRT2,
RAB30, BICD1, YAP1, AURKAIP1, RBM48, TSTD2, CA8, LGALS8, IL15RA, ATP13A3, TIMP1, ZNF707, CHST11, RRAGD, TIMM21, CCDC71L, CORO1C, LAMP1, EIF1B, PPP1R2, SPPL2A, KBTBD2, TMEM167A, LAPTM4A, LY6K,
CREBZF, ADNP2, NTPCR, MRPL36, ZNF394, TOLLIP, KIAA2013, JAGN1, DIS3, KCNN4, UBE2Q1, PRADC1, SERTAD2, TECR, MOSPD1, HIVEP1, TWSG1, TPST2, SLC35A2, TMEM248, TGFB1, TSPAN11, HBP1, PPIC, LOC102724428,
ACSL5, SMPD1, RAET1G, NR1D2, CWC22, NR0B1, DDX56, STX6, FMN1, C1D, SRP54, CYSTM1, TMEM86B, MFSD12, APH1A, ELOB, KLF13, DNTTIP2, RBM15B, TMTC1, COPA, SAR1A, S100A10, PUDP, ORAI1,
ARF6, THOC3, RGS2, SLC35G2, CYSRT1, ZNF846, PCNT, DDHD1, SOX13, TRIM21, SNAI1, STIM1, MTCH1, CBFB, CIAO2A, G3BP2, SDHB, ID2, HEY1, TAF1C, PIAS1, NTNG2, MAL2, LAMB1, AKNA,
PRKCD, RCAN1, ARRDC4, GMFG, ZNF853, RPL28, PINLYP, SRP19, ABHD5, ORC6, SLC10A3, AFF4, MED21, SNAP29, ARMC10, TFG, ELOVL4, GTPBP4, SUN3, TMX2, ZNF526, ZYX, MRPS18C, TAF4B, C21orf91,
CDKN2AIP, DDR1, EMC8, TSR2, MFSD2B, INO80D, INHBA, PADI4, ITGA6, KLF3, TAF1D, ZFAND2A, PDP2, ORC4, VEGFA, COXFA4, INSL4, DORIP1, CYB5R1, NUS1, COBLL1, MAX, PRPS2, SKA2, MDH1,
TXNDC9, TEX10, PTDSS1, CRLF1, WRNIP1, CHMP2B, DDX10, KLHL24, RNF13, ZSWIM6, METTL23, C20orf144, CTSE, VKORC1L1, ZHX1, NFE2L2, RAB5A, TMEM200B, NKD1, NAA30, KATNB1, HS2ST1, MXD1, LAPTM4B, LAMTOR3,
PLEKHA7, BNIP2, TOPBP1, ZNF571, SULF2, ARPP19, GOLT1B, CBX4, GTF3C4, FBXL18, MED28, ITGA3, AP5Z1, UBE2V2, GSTM3, COL26A1, CNIH1, MORC2, HBEGF, DNAJC3, TMEM185B, PRRC1, MRPL18, IL23A, DCAF13,
PSMA2, UGCG, MTIF3, FAM91A1, HOMER1, FGFR1OP2, PDLIM5, EIF2B1, TXNDC17, RAB29, CCDC59, MORN2, MBNL2, BRIP1, RMND5A, AFTPH, TMX1, ARHGEF10, STK4, ARFGAP1, NATD1, UTRN, OST4, FLCN, PARP11,
MRPL35, BCL6, CCL3L1, KLF9

Decreased expression (1698):
DTYMK, CENPM, RPS5, LAGE3, TBCB, RPS3, AP1M2, FES, TPM1, RPL18, EIF4EBP1, GSDMD, CCDC85B, PAFAH1B3, CRYAB, VPS28, IL18, KRT17, KRT75, LSM7, NME3, ANAPC11, STMN1, PHGDH, RPL36,
SRMS, LAMTOR4, TRAP1, PDXK, NHP2, PYCR1, CISD3, UBE2C, SNX17, SNRPA, METTL26, COMMD4, IMPDH2, ECI1, NT5C, NTHL1, ATP5MC2, PHB2, TMSB4X, LSM2, ANTKMT, DDAH2, NME4, MRPL14, C12orf57,
PRPF19, SRI, RNF187, TGM2, EDF1, DCXR, ACTG1, PCBD1, MTG1, HSPB1, MAPK12, NF2, CCT7, ENO1, OAZ1, CARHSP1, UQCC3, GAMT, POLR2I, RNF103-CHMP3, ASL, AP2M1, VKORC1, PDLIM7, ARL2,
MRPL12, TPI1, PLOD1, TK1, TUBG1, TFDP1, BOP1, DGCR6L, RPS18, UQCC2, GRHPR, AKR7A2, FLOT1, UCP2, RPLP0, CAMK1, CLPTM1L, MRPL13, USP5, MARCKSL1, CCNI, PACSIN3, HDLBP, COX8A, ANAPC5,
PTGES2, PFN1, C19orf33, HAGHL, LGALS1, PDLIM1, PHPT1, CCDC167, MRPL30, SSNA1, CBX2, TSPO, FIS1, GALK1, BABAM2, ID1, RPL5, LAMTOR1, RPS9, EDARADD, EIF6, CENPX, TEDC2, RPS17, CDC20,
METRN, HAX1, TAGLN, HSD17B10, PPP1CA, LSM4, TIMM17B, SNRPB, POLR2J, GSTM4, ARF5, PRPF8, C8orf82, SNRNP25, PCBP4, CALM3, CHCHD5, TUBB, RPL18A, OSGEP, ECHS1, PFKL, REX1BD, MRPL41, KRT81,
ERI3, SMARCB1, NAXE, DAG1, DNAJB2, TAX1BP3, PSMC3, GABARAP, HSPBP1, RPL10A, MYL6, VPS4A, LOXL1, SIVA1, LARP6, MVP, QTGAL, NDUFS8, RPL22L1, RRM2, MCRIP1, URGCP-MRPS24, MRPS16, EBPL, MICOS13,
JTB, FHOD1, SCD, A1BG, MRPL24, NUBP2, PDZD2, DHCR7, BIRC5, MRPL40, TRIM16, MYL9, SELENOM, SCAND1, EDN2, MRPL57, RBP1, P3H4, CPA4, ATP5F1D, LMCD1, CCT3, EMC9, LRRC20, NT5DC2,
AP2S1, HNRNPC, POLD1, HSPA1A, GNB1, SLC29A1, PHLDB1, SLC25A10, FSD1, PRAF2, VPS72, NDUFS2, RAD9A, PIKFYVE, CALB2, RRAS, NEK6, CXCL14, CSE1L, CAPNS1, TNNI3, SDR39U1, STUB1, FADS2, NDRG3,
RAD23A, VDAC3, DNPH1, NDUFV1, PIF1, GNAI2, CNN1, TSEN15, RPS28, YDJC, HDGF, DCTN2, TGFB1I1, ROGDI, KRT34, ACOD1, MIEN1, HSP90AB1, BIN1, DGAT1, BCL7C, TNNT2, IFT22, NDUFA11, NPM3,
MAN1B1, GLI2, PLCB3, MAGED1, NPRL3, PAXX, CHCHD6, NAA38, LSM10, PCYT2, RPL7A, NRM, TXNRD2, HDHD5, RNASEH2C, PNKP, NUDT2, RPL37A, TRAF7, AKR1A1, MDP1, NUTF2, HNRNPD, APEX1, MXRA8,
RPL34, HDDC3, PLCXD1, MCRS1, RBFA, ATP5F1A, ERG28, UBTF, ACKR3, PNMA6A, CDCA3, RPS7, COMMD7, POLD2, CNPY3, CDK4, ASAH1, POLA2, OLFML3, TANK, SREBF1, C1orf53, POLR2G, MXD3, NONO,
CSK, RHOC, INTS11, C1orf198, ALDH3B1, MMP24, TRAPPC1, TWF2, NADK, NT5C3B, RPUSD3, STOML2, SH3D19, OBSL1, UBA1, NDUFB10, NDUFAF3, CHD1L, TRIM28, CPNE1, TPX2, IDH2, PSMB5, MPG, CYB5A,
HAUS4, DCPS, NLE1, SVIP, C19orf81, ETHE1, ATP5MC1, FIBP, GALE, RPS10, FAM50A, DHRS2, MAD2L2, KPTN, IFRD2, ACTR1B, COA4, ARPIN-AP3S2, TIMM44, NAT14, SYTL1, NDUFAF8, NXN, SLC33A2, ASPSCR1,
DPH5, AURKB, TMEM256, PTRHD1, RPL15, RPS16, LHPP, NBDY, TTC38, DYRK4, ARFRP1, FANCA, CLIC1, RPL32, TROAP, DBNL, LMNA, DBN1, SLC2A4RG, RBM14-RBM4, GAS2L1, DHX30, LDLRAP1, CSRP1, KIF2C,
RPL3, MT1E, EHD2, BUB1B, RSAD1, PCBP2, PSMD3, RASA4B, ALDH16A1, ACSF3, NENF, TMEM9, ADORA1, PTMA, TXN2, ZDHHC4, DALRD3, CD81, TEDC1, KIF20A, GUK1, PPP4C, NEDD8, BCAT2, HYAL2,
C11orf71, RAB26, TRAPPC3, PTOV1, RBM10, YIF1A, HACL2, TKFC, CSDC2, TMEM141, AAAS, RMND5B, PKIG, NSUN5, PLEKHG3, FDXR, PARVB, E2F1, MAP4K2, ARMC7, IFI27L2, RING1, C15orf40, JUND, NDUFB9,
USP25, MYH9, HOMER3, RAB15, C22orf39, COTL1, CHMP4B, SCRN2, MAB21L4, SARS2, SCAMP3, ARHGEF40, ESYT1, BCAS4, TMEM37, PRNP, TMEM109, TMEM222, FZR1, BCKDK, AGTRAP, RACK1, IFT43, COA3, DHRS4,
NUDT8, UBL4A, SAMM50, CCS, ATPAF2, SPSB2, PSMB6, FOXS1, TBCD, XRCC6, SSC4D, TCP11L1, SDC3, CHLSN, FKBP4, ITGAE, CDCA4, PUSL1, PXMP2, TRABD, BCS1L, WDR18, NUDT16L1, SLC25A1, REXO2,
HDDC2, MAPKAPK3, RABAC1, CDK5RAP3, MLST8, NPPC, RAN, RFLNB, SMARCA4, SCO2, UQCRC1, CCDC107, PSRC1, PPM1F, PDLIM2, PPP2R1A, ZFAND2B, MCM3, MAP7D1, ANXA10, EEF1A2, PMM1, AKIP1, TMEM250, STARD8,
FANCG, EMD, TMEM106C, NDUFB11, B9D1, PLEKHJ1, C1QTNF2, GSTO2, THOP1, MYBL2, DDX54, PAF1, FASTKD4, UBL7, PTPRF, NELFCD, SMG9, MVD, KRT80, MKS1, RABL6, UBAC1, TAF6, SPIRE2, ARHGEF39,
STRA6, TACC3, CIB1, B3GAT3, VPS16, CCDC28B, CUEDC2, CACNB3, CCDC24, MFAP2, UBE2D4, RUSC1, KIF18B, ZNF90, FBXW5, PRELID1, MAP2K2, CHD4, PRMT2, PLK1, ACADS, NAE1, CALM1, JPT2, FOXP1,
ARRB2, SNRNP200, HGS, SFXN3, ATP6V1F, SLC26A6, MPST, ZSWIM7, SNRNP70, VARS2, AP1M1, IFT122, ILKAP, CDC25B, GPS1, PPP2R5D, B4GALT1, NCAPD2, FAAP100, DAZAP1, BAX, CUEDC1, NUDT16, PYGB, CIAO1,
TRIP6, MOB3B, PPP6R2, GSTK1, RCOR3, TNIP2, EXOC3, RNF41, NEIL2, THOC6, DNAJB1, NDUFS7, ADD1, CD151, TRAPPC9, TRPM2, TRPC4AP, MANEAL, PFKM, IMPDH1, NCKIPSD, MAGED4B, ARPC1A, DTD1, TUBA1B,
SNF8, RASSF7, GLIPR2, MICALL1, SPTB, EIF2S3, UBE2S, UNC13D, IQSEC2, TP53I3, CCNB2, JOSD2, ALKBH7, MELK, UXT, ZDHHC12, ANXA6, ALDH7A1, KPNB1, EXOSC5, EWSR1, FAM241B, ENO2, DIPK1B, FAM162A,
CENPF, ERGIC3, CHMP6, SDSL, SPSB3, UBXN1, LRIG1, NIPSNAP1, PNKD, CTXN1, NAA10, LAYN, KIF22, YIF1B, TUFT1, OGDHL, FARSB, AP4M1, MBOAT7, XPO5, CERCAM, CXXC5, ANXA8L1, IL31RA, PTK7,
TUBB4B, FUOM, CNPY4, SF3B5, FZD2, YWHAH, DNAJC19, RPS14, SNRPN, DVL1, MED16, BOK, COMT, TMEM254, MCM7, NUP62, ANP32B, LIX1L, UROS, RNPEP, GRK6, FBL, NAP1L4, RUVBL1, LAMTOR2,
C15orf61, MRPS34, DDRGK1, MRPL52, ANAPC7, PPP1R14B, NSD2, RAB34, PDPN, PSMC5, CST3, MMAB, MYEOV, RANBP1, RPS8, KDM1A, ESPL1, EIF5AL1, NR2F6, LRTOMT, RPL13A, UCKL1, DUSP9, KCNJ3, UBE2Z,
QPRT, MSLN, KCTD20, RPP21, RCCD1, PEF1, FDFT1, TMEM219, TIMELESS, MECR, MRPL4, ICMT, FAAP20, JMJD7-PLA2G4B, TPGS1, PSMD1, FAM219B, LRRC75A, WDR13, PLSCR3, MED22, TCFL5, TCF25, TCF7L1, CROCC,
HSD11B1L, STRADA, RPL27, CYBC1, TSPAN17, MTLN, EXOSC2, CAMK2G, CRTAP, RPS10-NUDT3, NRDC, TGFBI, LZTR1, DLGAP4, ACOT13, ZNF428, CIRBP, CEP250, HSD17B4, ADSL, IFITM2, L1CAM, PARP2, GET4, COG8,
CCL26, GAPDH, IFITM3, MPHOSPH9, PNPLA6, GNB5, NCAPH2, PTPRA, TGM1, TUBA3C, ZCCHC24, DYNLRB1, LGALS3BP, NUMA1, MEX3A, ANXA11, EEF1D, SHC1, DEF8, WRAP53, CCDC106, MRPS11, IPO4, TNIP1, MTCH2,
MRPS25, PROC, SLC35B2, IDS, NUDC, ABLIM1, CUL9, CCDC22, SKA1, SLC25A6, TARBP2, SHISA5, ZNF32, ATP5PO, NCAM1, KRT18, NSMCE1, CLTCL1, SSRP1, CPSF4, SUMF2, RPS15A, POLR2E, STAB1, KCNMA1,
ELP6, RUNX2, CHCHD2, PDE4A, TNS1, UNC119B, STXBP6, CCNE1, ANAPC16, SHMT1, HSD17B8, NISCH, KLHL22, C6orf136, PARK7, HNRNPA1, HINT2, NDN, SPATS2, GP6, OGG1, LIN7B, MVK, UCK2, NRBP1,
ILF2, EIF4E2, MYL2, AMPH, CPSF1, TOM1, ZNFX1, PRR14, ACTR1A, P4HB, CCHCR1, NAP1L1, ZFPL1, POLR3K, GPC1, PRPF6, MTHFD1, UNC45A, STOML1, SOAT1, MRPS18A, PSMG3, SUOX, NREP, PSMA1,
CHAC1, COQ8B, CMTR1, DDIT4, NPDC1, CC2D2A, NDUFB7, TSPAN4, DCTPP1, SLC12A7, CHST6, KRT33B, PLCE1, XPNPEP1, SREBF2, ZFYVE19, MAP3K12, GSR, WWC3, ELAC1, MCM5, VPS26B, DNLZ, BUD31, PCK2,
DMAC1, ANKRD52, LY6E, C1orf122, PI4KA, HOXC11, PDAP1, PGAM4, BRD3OS, PPOX, SLC44A2, IRF2BPL, GALNT17, THAP7, R3HCC1, ABHD16A, SDF2L1, TNS3, DHPS, TIMM50, HAPLN1, CDAN1, PRPF31, UBE2I, VDAC1,
FDX2, ZDHHC24, EEFSEC, CDR2L, POP7, GPT2, GOT2, RNASEH1, MAGEA3, INPP5J, YPEL1, SUPT16H, KCTD15, TREX1, RHOBTB3, ZNF581, STMN3, NUDCD3, IRAK1, CACFD1, URGCP, DDX19A, MRPL43, ADGRG1, FBXO44,
PHF1, MOGS, PACS2, NOP53, CZIB, ACSS2, SZRD1, APEH, FPGS, TBC1D25, CHEK2, SSH3, PINX1, FXYD6-FXYD2, SAC3D1, MZT2B, RRP7A, PRMT7, SYTL3, NAPRT, COL16A1, WNT11, RIMS3, KIF11, TTLL12,
DYNLL2, MAPKAP1, BABAM1, THTPA, BRAT1, CHST10, GPRIN1, GSTT2, MRFAP1, CCAR2, NCAPH, PIAS3, VTA1, TP73, CPNE2, TMEM238, PIH1D1, KLC4, ARRB1, TRADD, ECH1, TYK2, PGM1, GPAA1, MIF4GD,
DDX39B, ADAR, BEX3, ZSCAN2, FUCA2, MIIP, CCDC9B, MGST3, IFT46, TMEM132A, ENHO, ACADVL, SYNPO, SEC22C, CHTF18, CLDN4, IL32, COX20, CBX1, RTEL1, AIFM1, PEMT, TBC1D9B, CTIF, PSPH,
GSTZ1, SNPH, RPS4X, RNF135, HMGB3, GMPPA, DOCK6, THY1, TCHP, HRCT1, PIMREG, SRSF2, SLC29A2, KDELR2, NOTCH3, CNN2, SNU13, OSBPL5, ZNF749, CDA, CD320, FAHD2B, TIPE1, CTNND1, E4F1,
PPIE, MKI67, SLX1B, BOLA3, MRGBP, PXMP4, SPECC1L, PIGQ, DNAJC9, TLN2, ARPC4-TTLL3, TMEM53, PSMB1, VDAC2, TMEM134, CLNS1A, FOXO6, GNPAT, TPM2, EEF2, SSR2, DAPK3, PARP1, MAF1, TMED4,
PAICS, RNF216, DPF2, CLU, FBF1, MAGEA4, CCDC97, KDELR3, PABPC1L, HINT1, POLR1D, LAMA5, TMEM160, SLPI, GNB1L, DCBLD1, EDEM2, BCAT1, SPATA33, BACE2, GPR162, PKN1, SNX6, PSMD4, HR,
CORO7-PAM16, NES, TCIRG1, CLCC1, RPS26, BOLA2B, JRK, MAP4, CRIP2, C1QTNF12, FUS, CARM1, ACBD6, FLAD1, PRXL2B, NABP2, THAP8, DECR2, PYCR3, PMVK, HPS4, CCDC80, CFDP1, BAD, CDC16,
MYPOP, SLC25A11, FKBP1B, MSRB1, USP22, CUL7, CCDC102A, RAB40C, DTNB, TRIM3, NUDT14, RP9, LAMC3, HNRNPA3, VPS33B, PRPF40B, C2orf68, AURKA, KLHL36, RPS27, SELENON, MTHFD2, NME6, AP1G2, RPS19BP1,
DNPEP, KHK, SLC25A26, IFT38, TSEN34, PWWP3A, S100A4, PRR5, ANAPC15, HDAC3, TMED3, TCF19, MRPL17, MCCC2, ATOX1, TACO1, FOLR2, SLC25A22, VPS51, RFX2, ID3, WDHD1, HDGFL2, SF3B3, LMNB2,
SYNGR2, SERTAD3, LRRC23, TMED9, ZMYM3, CALR, DGUOK, POMZP3, ARMH3, DYSF, DYNLT1, INTS1, BAG1, CETN2, ST3GAL4, CDCA2, TMEM126A, SIPA1, WDR54, HDAC1, KRTCAP2, NPM1, SKA3, SLC27A1, CCT4,
TAGLN2, PITPNM1, CCDC134, SIX5, ZBTB42, AP5S1, TMEM177, SEMA3B, MMACHC, BTBD3, CHMP1A, ADGRA2, DEPDC1, SERPING1, NDUFA7, WFS1, ZNF74, APBA3, SLC19A1, SMAD6, LSM14B, SMIM8, FTSJ3, ZDHHC18, NOP56,
FXN, SERGEF, SV2A, KRT15, ARFIP2, KLHDC8B, IDH3G, DRG2, STN1, C8orf58, ECSIT, ZKSCAN2, ZBTB45, HOOK2, CTSH, ZNF691, CCT5, ACD, SRSF3, PCOLCE, CANT1, SERPINE1, PPM1M, IGSF9, FLNB,
PHF19, PPP5C, LCK, SUV39H1, PSME1, ERBB2, POLR1B, SLC7A8, RAB8A, PCIF1, G6PC3, PHLDB2, CCT6A, CENPT, DYNLL1, DPYSL3, EML3, NEURL1B, PMF1-BGLAP, PANK4, ZW10, ING5, ABHD14A-ACY1, FAHD2A, TSPAN31,
RPS19, MC1R, ALG1, CREB3L4, LRRC14, NOL12, TELO2, APEX2, DELE1, BRICD5, CPA5, LIMK2, PEX10, NIT2, ZNF662, ABHD12, FBXO2, FAM229B, ENKD1, C5orf24, THRA, ADRM1, KIF4A, TRAIP, DGCR8,
NAGK, B3GNT4, ENTR1, RNF141, RPL30, SYDE1, NDUFS3, SAE1, CINP, TIGD5, TALDO1, SLC25A29, ILF3, SERPINB6, NIBAN2, MINDY4, RAD51D, SIGMAR1, PES1, RALY, PKMYT1, ZNF593, CAMK4, BIRC7, ORC5,
KAT8, DNASE1, ZCRB1, RSPO4, HACD3, ASXL1, RIMS4, AP2A1, DCTN3, MED24, GPSM1, KIF20B, HAUS8, WNT10A, REXO5, S100A2, FADD, PPP1R16A, CDKN2D, ABHD4, ZNF185, SSBP3, PLCB2, SLC25A35, TOP2A,
ARHGEF10L, GLI4, PAOX, DIS3L, KIRREL3, TMEM50B, AP3S2, DNAJA1, PLP2, PLEC, ATP5MC3, S100A9, PPIL2, CENPA, ZBTB47, DLGAP3, TREH, SUN2, ARHGEF19, SH3GLB2, GRINA, HNRNPA2B1, MCM6, STEAP3, LRSAM1,
ELOVL1, VAMP2, DHRS4L2, CCNB1, GTPBP6, ATIC, CLPP, RANGAP1, IFT52, DLGAP5, FBLL1, RAB6B, SMARCD1, EFNA3, RPS6KA1, TIMP3, GATD1, TSEN54, CENPV, LMNB1, PRPSAP1, MOV10, SELENOO, SAFB, CASP3,
CCNF, AMDHD2, RPUSD1, MRPS5, MYRF, CDCA8, ZNRF1, ALPK2, CSTB, CEP70, MAP2K5, SLC35E3, PPP2R3B, NCF2, ST6GALNAC6, FOXRED2, DNM1, PRKCZ, POTEF, DAAM2, RPL41, ARMC6, ZNF599, ZBTB5, SNN,
HECW1, NINJ1, CCDC88B, SCX, SRSF9, DFFA, ZNF740, ACSF2, ATRIP, ABCF3, PDCD11, KLHL13, METAP1, SALL2, SIRT2, RBM23, FECH, PRDX1, PRRC2A, STK16, DHRS11, MUC1, RFC4, MAPKAPK2, EIF3D,
DEDD, RABGGTA, L3MBTL2, GAA, CLTA, AMPD2, BCL2L12, PTPN18, NELFB, WDR62, SEMA4C, POLR1A, QDPR, IFI27L1, MRPS26, SLC5A6, KRT10, FTO, TLN1, TMED1, TRNAU1AP, COA1, POLD4, SYCE1L, TBL3,
WFDC3, PML, NARS2, RNF115, SORBS3, LTBP4, THEM6, TRIM47, PCLAF, DOK1, TRIM65, APBB3, LSMEM2, FCSK, PFN2, POLRMT, KNOP1, ADGRD1, HIRIP3, HAUS7, PAQR4, MTERF4, DSN1, TOE1, RCAN3,
NUSAP1, FLYWCH2, TRPV4, FUT1, RPS6KA4, NIT1, DNMT1, AIFM2, SGSM3, TRMU, TANC2, MED25, TMEM225B, KLC1, MESP1, PKD1L2, MZT2A, ALAD, TMPRSS3, CSDE1, TMEM271, TPTEP2-CSNK1E, SLC12A5, TRA2A, ACTR10,
POMT1, CMTM3, CHURC1-FNTB, HEMK2, MUC4, TOR2A, TUBE1, RTCB, EFNA4, GMPPB, UQCR11, RRM1, COX7A2, TMEM143, HNRNPR, FDXACB1, HDAC7, C20orf96, BAG6, RHOA, ZNF771, SLC35D2, AKT2, RFXANK, ERCC6L,
HINT3, POLR2J3, EIF2B4, THAP12, DNASE1L2, KIAA0232, OPLAH, LOC112694756, CALM2, ZSWIM1, PTCD1, SOAT2, SNCB, RTN4R, WDR70, NANOS3, RPL17-C18orf32, ADNP, STARD5, LRRC75B, KLHL12, THEM4, TACR1, AHSA1, PRRX2,
TRMT112, LTA4H, UPK3BL1, MPP2, OGFOD3, METTL22, CHRAC1, SELENOW, RBM3, MRPL9, SH3BP5, SPEG, EPB41L2, HMGB2, CDKN3, RXRA, GNL3L, GADD45GIP1, CNFN, LAS1L, GATC, SPTAN1, CD82, C3orf18, TTYH2,
MGMT, MIEF2, DNMT3B, NLGN2, E2F4, MTA3, ABI3, POLDIP3, CDC25C, POGK, DLL3, SLC39A13, RPL8, TCEAL2, NIPSNAP3A, RNF5, PPP1R13L, HNRNPA0, PTGES3L-AARSD1, SMPDL3B, APRT, CCNY, DNASE2, LDHA, STARD7,
C16orf95, SNAP47, AAGAB, NOC4L, BTN3A1, BRF1, CDKN2C, ATXN7L2, SCCPDH, TRIM68, TMPRSS5, HDAC6, ANP32E, PROSER2, FGF21, PRKAR2A, CTU2, MT2A, TK2, AHNAK2, ATP2B4, ASIC1, SAT2, CAPN2, OLFML2A,
NECAB3, DTX2, CENPO, HGSNAT, PPP2R5B, ISY1-RAB43, DDX11, MAP3K20, CDCA7L, ALG12, IKBKE, CLN5, RETREG2, GXYLT2, RECQL4, HSDL1, PTPN9, SARDH, NPLOC4, OGFR, N4BP1, ATAD3A, PATL1, CLPB, STIP1,
MICAL2, OXLD1, PHKG2, ERCC2, TBC1D22A, AFG3L2, EIF2B3, SPA17, MCM4, DDX17, STAT5B, ANXA2, PCDHB5, REM2, ZBTB39, UBQLN2, TTC23, GFER, KLHDC3, SIGIRR, AP1S1, RCC1L, GTSE1, DNAJC8, TRIM6-TRIM34,
DPM3, DNAL4, ARLN, CDT1, DPP7, CHD3, ADA, CASKIN2, UNC5B, STK39, RBFOX2, TTC4, STARD3NL, VAMP5, TIA1, ATAT1, EGFL8, ZNF33B, PSMC4, SSR4, ATF6, PPP1R11, HOMER2

Link: https://pubchem.ncbi.nlm.nih.gov/compound/237
